Gene list: SA-1921456
Species: Homo sapiens
Database: Harmonizome dataset LINCS L1000 CMAP Chemical Perturbation Consensus Signatures
Set type: small molecule perturbation
Association: gene-small molecule associations by differential expression of gene following small molecule perturbation
Measurement: gene expression by L1000 assay

Increased expression (1):
ALDOC
